Set: BRD-K63606607_-666_A375_6.0_h_10.0_um
Species: Homo sapiens
Database: Harmonizome dataset LINCS L1000 CMAP Signatures of Differentially Expressed Genes for Small Molecules
Set type: small molecule perturbation
Association: gene-small molecule associations by differential expression of gene following small molecule perturbation
Measurement: gene expression by L1000 assay

Increased expression (123):
- 1060P11.3
- AKAP8L (A-kinase anchoring protein 8 like)
- AKAP9 (A-kinase anchoring protein 9)
- ARHGAP29 (Rho GTPase activating protein 29)
- ARPP19 (cAMP regulated phosphoprotein 19)
- ATF3 (activating transcription factor 3)
- ATP6V1D (ATPase H+ transporting V1 subunit D)
- BTG2 (BTG anti-proliferation factor 2)
- CALR (calreticulin)
- CCN1 (cellular communication network factor 1)
- CCNL1 (cyclin L1)
- CD55 (CD55 molecule (Cromer blood group))
- CHRNA3 (cholinergic receptor nicotinic alpha 3 subunit)
- CITED2 (Cbp/p300 interacting transactivator with ED-rich tail 2)
- CNOT2 (CCR4-NOT transcription complex subunit 2)
- COL11A1 (collagen type XI alpha 1 chain)
- CSGALNACT2 (chondroitin sulfate N-acetylgalactosaminyltransferase 2)
- CTNNB1 (catenin beta 1)
- DDIT3 (DNA damage inducible transcript 3)
- DMTF1 (cyclin D binding myb like transcription factor 1)
- DPT (dermatopontin)
- DUSP1 (dual specificity phosphatase 1)
- EFEMP1 (EGF-like fibulin extracellular matrix protein 1)
- EGR1 (early growth response 1)
- EGR3 (early growth response 3)
- EIF1 (eukaryotic translation initiation factor 1)
- EIF4A1 (eukaryotic translation initiation factor 4A1)
- FOS (Fos proto-oncogene, AP-1 transcription factor subunit)
- FOSB (FosB proto-oncogene, AP-1 transcription factor subunit)
- FST (follistatin)
- GADD45A (growth arrest and DNA damage inducible alpha)
- GADD45B (growth arrest and DNA damage inducible beta)
- GOLGA4 (golgin A4)
- GSTM3 (glutathione S-transferase mu 3)
- H1-0 (H1.0 linker histone)
- H1-10 (H1.10 linker histone)
- H1-2 (H1.2 linker histone, cluster member)
- HBEGF (heparin binding EGF like growth factor)
- IER2 (immediate early response 2)
- IFRD1 (interferon related developmental regulator 1)
- IGL (immunoglobulin lambda locus)
- ISG15 (ISG15 ubiquitin like modifier)
- JUN (Jun proto-oncogene, AP-1 transcription factor subunit)
- JUNB (JunB proto-oncogene, AP-1 transcription factor subunit)
- JUND (JunD proto-oncogene, AP-1 transcription factor subunit)
- KDM3A (lysine demethylase 3A)
- KDM5B (lysine demethylase 5B)
- KDM6B (lysine demethylase 6B)
- KHDRBS1 (KH RNA binding domain containing, signal transduction associated 1)
- KLF2 (KLF transcription factor 2)
- KLF4 (KLF transcription factor 4)
- KLF6 (KLF transcription factor 6)
- KLK5 (kallikrein related peptidase 5)
- MAFF (MAF bZIP transcription factor F)
- MAN1A1 (mannosidase alpha class 1A member 1)
- MARCHF6 (membrane associated ring-CH-type finger 6)
- MCL1 (MCL1 apoptosis regulator, BCL2 family member)
- MMP9 (matrix metallopeptidase 9)
- MPO (myeloperoxidase)
- MT1E (metallothionein 1E)
- MXRA5 (matrix remodeling associated 5)
- NACA (nascent polypeptide associated complex subunit alpha)
- NFKBIA (NFKB inhibitor alpha)
- NPIPB3 (nuclear pore complex interacting protein family member B3)
- NR4A1 (nuclear receptor subfamily 4 group A member 1)
- NR4A2 (nuclear receptor subfamily 4 group A member 2)
- NR4A3 (nuclear receptor subfamily 4 group A member 3)
- NUP58 (nucleoporin 58)
- OGA (O-GlcNAcase)
- OPHN1 (oligophrenin 1)
- OXSR1 (oxidative stress responsive kinase 1)
- PCBP2 (poly(rC) binding protein 2)
- PCK1 (phosphoenolpyruvate carboxykinase 1)
- PELI2 (pellino E3 ubiquitin protein ligase family member 2)
- PENK (proenkephalin)
- PER1 (period circadian regulator 1)
- PFKFB3 (6-phosphofructo-2-kinase/fructose-2,6-biphosphatase 3)
- PIM1 (Pim-1 proto-oncogene, serine/threonine kinase)
- POLR1C (RNA polymerase I and III subunit C)
- PPP1R15A (protein phosphatase 1 regulatory subunit 15A)
- PTBP2 (polypyrimidine tract binding protein 2)
- RABGGTB (Rab geranylgeranyltransferase subunit beta)
- RECK (reversion inducing cysteine rich protein with kazal motifs)
- RGS13 (regulator of G protein signaling 13)
- RGS16 (regulator of G protein signaling 16)
- RGS2 (regulator of G protein signaling 2)
- RLF (RLF zinc finger)
- RPL10 (ribosomal protein L10)
- RSRC2 (arginine and serine rich coiled-coil 2)
- RUBCNL (rubicon like autophagy enhancer)
- SAT1 (spermidine/spermine N1-acetyltransferase 1)
- SCD5 (stearoyl-CoA desaturase 5)
- SERPINB2 (serpin family B member 2)
- SERPING1 (serpin family G member 1)
- SINHCAF (SIN3-HDAC complex associated factor)
- SLC25A36 (solute carrier family 25 member 36)
- SLC2A3 (solute carrier family 2 member 3)
- SMAD3 (SMAD family member 3)
- SMURF2 (SMAD specific E3 ubiquitin protein ligase 2)
- SPAG9 (sperm associated antigen 9)
- SRRM2 (serine/arginine repetitive matrix 2)
- SRSF10 (serine and arginine rich splicing factor 10)
- SRSF7 (serine and arginine rich splicing factor 7)
- STOM (stomatin)
- TAF1D (TATA-box binding protein associated factor, RNA polymerase I subunit D)
- TCF7L2 (transcription factor 7 like 2)
- TFRC (transferrin receptor)
- THBS1 (thrombospondin 1)
- THY1 (Thy-1 cell surface antigen)
- TIPARP (TCDD inducible poly(ADP-ribose) polymerase)
- TMEM123 (transmembrane protein 123)
- TNFRSF12A (TNF receptor superfamily member 12A)
- TSC22D2 (TSC22 domain family member 2)
- TXNL4B (thioredoxin like 4B)
- WSB1 (WD repeat and SOCS box containing 1)
- YARS1 (tyrosyl-tRNA synthetase 1)
- YRDC (yrdC N6-threonylcarbamoyltransferase domain containing)
- ZBED2 (zinc finger BED-type containing 2)
- ZFAND5 (zinc finger AN1-type containing 5)
- ZFP36 (ZFP36 zinc finger CCCH-type)
- ZMYM2 (zinc finger MYM-type containing 2)
- ZNF586 (zinc finger protein 586)
- ZSCAN18 (zinc finger and SCAN domain containing 18)

Decreased expression (103):
C2orf68 ATMIN DUSP4 DDIT4 MSLN SEPHS1 MSH6 SLC16A3 GAS2 KIF1A PTPRN2 ARL4C SKAP2 CADPS2 HOXB7 C6orf62 SLC25A46 MFSD12 HMGA2 HOXA5 KEAP1 PPARG TASOR DAG1 NUP62
LIMCH1 QPCT CXCL6 CSTF2T SPRR3 HPGD CBR1 JADE2 CXCL5 TUBB CBR3 GIMAP6 RRS1 PIR NNMT TUBGCP3 CCNA2 AKR1B1 NDRG2 LDAH WNT5A NACC2 TMEM47 DNAJC12 ADGRG2
AKR1B10 NSDHL VGLL4 IFNGR1 FANCF CCNF SLC7A11 ANKRD10 PCSK1 AQP3 IDO1 PRPF4 SEPTIN10 MUC4 SMARCA2 TM4SF1 STARD7 ASF1A NMRK1 NRCAM GNG11 METTL13 FBXW2 HTATIP2 LPAR6
IMPA2 TRIM29 TMEM97 TXNDC9 TBC1D4 HNRNPA0 CENPA RAP2A GPX2 GAS1 CDKN1B LCMT2 VCAN PLK1 ADO RARRES1 RCBTB2 THAP11 SPTSSA HSPA1A PDE4B HSPA8 KRT17 PIP CEP15
DAXX CHST1 CIAPIN1
